Organism: Homo sapiens
Source: KnockTF
Method: differential expression after knockdown or knockout of a transcription factor or cofactor; direction is not given

Most changed genes, in the source's order (500):
SPIC, ONECUT1, SLC16A4, LRRC19, C4orf36, ASZ1, LOC400891, FMR1NB, SLC35F4, ARSJ, PRSS55, ADGRF2P, LCN1, NTS, SPMIP2, C22orf23, FSCB, AICDA, BPESC1, SOHLH2, CD69, PRAMEF12, CAPS2, SLC35D3, NUP210L,
DEFB114, KCNJ1, CES4A, RFPL1S, CDC14C, LDHAL6B, PTH, PCDH11X, LOC400654, DIRAS2, PLA2G4A, IL21, DDX53, SPDYA, SPANXB1, LHX8, LYG1, ITIH3, NPY, HSF5, ID2B, TBX20, ZNF804B, GLI1, ULBP1,
ERMN, TMEM217, KRTAP1-1, STATH, AMPH, NAPSB, AKR1D1, ZNF501, IFI44L, SPINK1, C9, MNDA, GPR55, COL24A1, ASB15, RSPO3, BCAR4, TFDP3, USH2A, SPESP1, P2RY6, PROC, PCSK2, MEOX1, CREB5,
SRGAP2, NEURL1B, RAD9B, LOC100379224, TPTE, MAGEA4, ZNF560, SCRG1, CCDC158, SERPINB2, SOSTDC1, RPGRIP1, TTLL2, ERC2, NPW, OR10C1, BCO2, DCAF4L1, VASN, DYNLT5, FOXD2, BTBD3, TMEM91, CNN3, IYD,
B4GALNT2, GCNT3, SH3GL2, FLG2, IFIT1, NMRAL2P, NECTIN3, GPR87, TAS2R40, LOC1720, TAS2R10, CMTM2, GZMA, KLRA1P, HOXA7, TEKT2, TECRL, LIF, SPAG17, C3orf62, RAB31, IMPG1, MSTN, RASSF10, TTTY7,
TM4SF18, OR2B3, NTN3, REEP6, ATP6V1G3, SPRY4, KCNH4, S100A9, TBXAS1, ACOT12, LRRC2, SPMAP1, FAM47B, MMRN1, OR2A4, DAGLA, MS4A6E, POPDC2, FMO9P, IFNE, LINGO2, C14orf39, BCHE, ATXN8OS, SKAP1,
GNMT, KIF21B, INSL5, B3GALT2, CYYR1, CSNK1A1P1, IRGC, TTTY10, SLC6A1, CD14, SHISA7, ADAM3A, AIRE, PHGR1, LOC285419, LAMB4, CCK, ALX3, IQGAP2, PCDHGB6, BCORP1, LHFPL1, IL36R, HMCN1, OR8B8,
ULBP3, MAL2, SPTBN5, KRT77, OR2B6, PDC, S1PR1, PYDC1, P2RX3, CLIC2, SLC13A5, CYP24A1, SEMG2, HOXD11, SLC45A1, FIMP1, ADH1C, MCHR2, CEACAM8, KRTAP19-1, SPTA1, LINC02860, TRPM8, GML, SCG2,
TSPYL6, CLCA4, SERPINB4, TNNC2, GPR18, H2AC4, SFTA3, DLK2, RNF186, HCG9, TEKT3, CTAGE1, KCNT2, FAM187B, SELENBP1, KLHL4, DNM1P35, RAB17, C2CD4A, OR10J1, ACP5, SP8, KRT75, COLQ, DIO1,
CDY1, FBXW8, TAS2R5, TSPAN1, KRT20, HPD, NLRP9, FSCN3, CPA3, FAM9B, KRTAP5-9, RAG2, LOC375196, SYT3, LOC145845, DUSP21, KRT37, ADGRL4, EN1, GLDC, EDDM3B, LUZP4, CEMP1, ALLC, DNASE2B,
CALCB, NDST4, TIPE3, HOXB2, CXCR2, ZDBF2, KLK11, RANBP3L, ADRA2C, OCM2, IL33, AGRP, HNRNPA3P1, SLC10A4, STK32B, IL17F, DCST2, ELOA2, MBL2, KIT, LGALS4, PVALB, NXPH1, PLCXD3, H3C1,
LIX1, CHGA, TDRD1, UCN2, ALOX15, ABCC12, RBM24, SULT4A1, ABCC6P1, MAEL, LOC100128164, CARD6, HIGD1B, SPN, ANKRD45, ART3, PNLIP, FCRLA, HDC, CCDC144A, DEFB119, PLA1A, PRSS12, PROX2, TFAP2D,
EHHADH, PSORS1C3, PSD3, IPCEF1, DYDC1, CHRDL2, CYS1, PALM2AKAP2, TMEM196, LIPG, IDI2, DZIP1L, DKK4, RAB40AL, G0S2, SAG, SPO11, CSMD3, LINC02870, SCN9A, WNT11, KCNJ6, ZNF804A, ACTL9, FGD1,
CFAP107, HOXA2, IL27, CNPY1, TSSK4, LINC01555, PRCD, SNORD114-3, FBXO39, C5AR1, CYP2C19, MYH16, PGCKA1, IGFL1, BTBD18, LHFPL5, RASSF9, MIR4296, TMC4, LAMB2, SLC22A16, CCDC89, KRTAP4-7, OTOR, CRNN,
ME1, PTCH2, IGFL2, HTR3B, CDH1, OR7A17, CCDC140, SELE, ANKRD30B, MXRA8, CDH5, LRRTM2, SCN7A, LOC100268168, LMX1B, WT1-AS, TUBBP5, INSL6, FGF7P3, GPR63, SPZ1, BEND7, LOC154872, NLGN1, CSRP2,
TMEM132C, FIGLA, MGC12916, C10orf55, CUBN, DQX1, IRGM, DNAJC5B, C17orf78, KRTAP3-2, PRDM14, CCDC191, ANXA13, KLK6, SPMIP5, HHIPL1, C11orf86, HBBP1, CRCT1, SLC39A2, SSTR5, ANGPTL7, GPR19, CCL5, FOXJ1,
ALDH8A1, CCDC160, ASB11, TRPV4, ZDHHC8BP, C1QB, SGCZ, ADH7, DOK2, CRYBA4, DEFB132, SPG7, ESM1, FCGR1A, KCNK10, DEFA6, CD1E, TIGIT, BMP10, STOML3, VN1R2, MYO18B, CCL20, SCN4A, SMR3B,
ANO5, FLJ16779, CETN1, ZNF469, FOXI1, CCL8, ARHGEF38, ENTPD1, ALOX5AP, FAM24A, ZNF649, UPK1B, HEPH, CD1B, ALDH3A1, CARD18, SPRY2, SST, RGSL1, TXNDC2, GPR15, POU4F2, NKX2-2, MIR302B, H4C9,
MDGA2, ZCWPW2, CASQ1, PSCA, HORMAD1, PCOLCE, PER3P1, BHMT, FSIP2, SMTNL2, NECTIN4, UCN, IBSP, SCN1A, FMO6P, KCNE1, HAO1, SYCP2L, NLRP8, BMX, SLC34A2, NXNL2, CDH26, DLL4, OR14J1,
SLC2A10, ANKRD30A, LOC100130700, KRTAP11-1, MDK, SYT1, FAM184B, PTPN13, HTRA4, POU6F2, SCGB2A2, ISM1, RNF144B, CD300LD-AS1, CETP, C20orf96, SLC38A11, CLEC4A, ANKRD33B, DEFB121, ASCL3, TLR5, TBR1, CHST6, KRT12

Perturbed factor: BCL6 (DataSet_03_026)
